Organism: Homo sapiens
Source: Enrichr library LINCS L1000 Chem Pert
Set type: genes differentially expressed after treatment with a drug or compound
Resource: https://clue.io/

Up-regulated or higher (142):
- GUCY1B2 (guanylate cyclase 1 soluble subunit beta 2 (pseudogene))
- ARHGAP28 (Rho GTPase activating protein 28)
- CTNNA1 (catenin alpha 1)
- CCNA2 (cyclin A2)
- CAMK2B (calcium/calmodulin dependent protein kinase II beta)
- NOTCH1 (notch receptor 1)
- PPP6R1 (protein phosphatase 6 regulatory subunit 1)
- ZWINT (ZW10 interacting kinetochore protein)
- TBC1D9B (TBC1 domain family member 9B)
- COPS8 (COP9 signalosome subunit 8)
- KLHL35 (kelch like family member 35)
- KAZN (kazrin, periplakin interacting protein)
- CASQ2 (calsequestrin 2)
- IFT122 (intraflagellar transport 122)
- NCR3 (natural cytotoxicity triggering receptor 3)
- CCKBR (cholecystokinin B receptor)
- APBB2 (amyloid beta precursor protein binding family B member 2)
- ANGPTL2 (angiopoietin like 2)
- ADAM23 (ADAM metallopeptidase domain 23)
- NBR1 (NBR1 autophagy cargo receptor)
- ERBB3 (erb-b2 receptor tyrosine kinase 3)
- P2RX5 (purinergic receptor P2X 5)
- PTPN12 (protein tyrosine phosphatase non-receptor type 12)
- TDRD3 (tudor domain containing 3)
- MPIG6B (megakaryocyte and platelet inhibitory receptor G6b)
- CEP68 (centrosomal protein 68)
- APOC4 (apolipoprotein C4)
- MAP2K2 (mitogen-activated protein kinase kinase 2)
- FAM234B (family with sequence similarity 234 member B)
- EN2 (engrailed homeobox 2)
- GRM1 (glutamate metabotropic receptor 1)
- SLC17A7 (solute carrier family 17 member 7)
- CDKN2A (cyclin dependent kinase inhibitor 2A)
- GTF2H3 (general transcription factor IIH subunit 3)
- HAB1
- CLPX (caseinolytic mitochondrial matrix peptidase chaperone subunit X)
- GRK6 (G protein-coupled receptor kinase 6)
- NSG2 (neuronal vesicle trafficking associated 2)
- ANXA9 (annexin A9)
- KRAS (KRas proto-oncogene, GTPase)
- NAXD (NAD(P)HX dehydratase)
- BDH2 (3-hydroxybutyrate dehydrogenase 2)
- CRH (corticotropin releasing hormone)
- CAPRIN1 (cell cycle associated protein 1)
- CALU (calumenin)
- EI24 (EI24 autophagy associated transmembrane protein)
- CACNA1D (calcium voltage-gated channel subunit alpha1 D)
- NEU2 (neuraminidase 2)
- ANKRA2 (ankyrin repeat family A member 2)
- FSHB (follicle stimulating hormone subunit beta)
- MEIS3P1 (Meis homeobox 3 pseudogene 1)
- PPP1R3D (protein phosphatase 1 regulatory subunit 3D)
- HECA (HECA ribonucleoprotein granule regulator)
- ARIH1 (ariadne RBR E3 ubiquitin protein ligase 1)
- AURKA (aurora kinase A)
- CDKN2D (cyclin dependent kinase inhibitor 2D)
- DYRK2 (dual specificity tyrosine phosphorylation regulated kinase 2)
- DR1 (down-regulator of transcription 1)
- BNIP3 (BCL2 interacting protein 3)
- NOP14-AS1 (NOP14 antisense RNA 1)
- KAT8 (lysine acetyltransferase 8)
- DDX52 (DExD-box helicase 52)
- GHR (growth hormone receptor)
- HOMER2 (homer scaffold protein 2)
- HLA-F-AS1 (HLA-F antisense RNA 1)
- PLS1 (plastin 1)
- NOX4 (NADPH oxidase 4)
- AMDHD2 (amidohydrolase domain containing 2)
- TCP10L3 (t-complex 10 like 3 (pseudogene))
- CA12 (carbonic anhydrase 12)
- SLCO5A1 (solute carrier organic anion transporter family member 5A1)
- GNAI3 (G protein subunit alpha i3)
- IGF2R (insulin like growth factor 2 receptor)
- BEST2 (bestrophin 2)
- MIA2 (MIA SH3 domain ER export factor 2)
- CLU (clusterin)
- LMX1B (LIM homeobox transcription factor 1 beta)
- CACNA1F (calcium voltage-gated channel subunit alpha1 F)
- CPNE6 (copine 6)
- DCTD (dCMP deaminase)
- CAPN1 (calpain 1)
- PTN (pleiotrophin)
- LIMK2 (LIM domain kinase 2)
- GALR2 (galanin receptor 2)
- GTF2E2 (general transcription factor IIE subunit 2)
- ABI2 (abl interactor 2)
- APOD (apolipoprotein D)
- PSG1 (pregnancy specific beta-1-glycoprotein 1)
- PKP3 (plakophilin 3)
- COPS7B (COP9 signalosome subunit 7B)
- HMGXB4 (HMG-box containing 4)
- FZR1 (fizzy and cell division cycle 20 related 1)
- TIMP2 (TIMP metallopeptidase inhibitor 2)
- ALDH3A2 (aldehyde dehydrogenase 3 family member A2)
- PTK2B (protein tyrosine kinase 2 beta)
- ASH1L (ASH1 like histone lysine methyltransferase)
- CD3E (CD3 epsilon subunit of T-cell receptor complex)
- CCND2 (cyclin D2)
- ABCC6 (ATP binding cassette subfamily C member 6)
- ERAL1 (Era like 12S mitochondrial rRNA chaperone 1)
- NTRK2 (neurotrophic receptor tyrosine kinase 2)
- DAPK1 (death associated protein kinase 1)
- BRCA2 (BRCA2 DNA repair associated)
- RAB3GAP2 (RAB3 GTPase activating non-catalytic protein subunit 2)
- PRPF18 (pre-mRNA processing factor 18)
- ESR2 (estrogen receptor 2)
- DLGAP1 (DLG associated protein 1)
- CA5BP1 (carbonic anhydrase 5B pseudogene 1)
- PTMA (prothymosin alpha)
- ARHGDIA (Rho GDP dissociation inhibitor alpha)
- CHERP (calcium homeostasis endoplasmic reticulum protein)
- GSC2 (goosecoid homeobox 2)
- DKFZP434A062 (uncharacterized LOC26102)
- ETV2 (ETS variant transcription factor 2)
- PNP (purine nucleoside phosphorylase)
- CYP2A7 (cytochrome P450 family 2 subfamily A member 7)
- DHRS12 (dehydrogenase/reductase 12)
- LIG3 (DNA ligase 3)
- CLCN7 (Cl-/H+ antiporter 7)
- VWA7 (von Willebrand factor A domain containing 7)
- AKR1C3 (aldo-keto reductase family 1 member C3)
- DST (dystonin)
- IRS1 (insulin receptor substrate 1)
- PAGR1 (PAXIP1 associated glutamate rich protein 1)
- PDGFRA (platelet derived growth factor receptor alpha)
- CFH (complement factor H)
- PLPBP (pyridoxal phosphate binding protein)
- CCNA1 (cyclin A1)
- ADCYAP1 (adenylate cyclase activating polypeptide 1)
- BCL7C (BAF chromatin remodeling complex subunit BCL7C)
- PACC1 (proton activated chloride channel 1)
- CCDC144A (coiled-coil domain containing 144A)
- ULK2 (unc-51 like autophagy activating kinase 2)
- VCAM1 (vascular cell adhesion molecule 1)
- COL1A1 (collagen type I alpha 1 chain)
- CTSS (cathepsin S)
- DPM2 (dolichyl-phosphate mannosyltransferase subunit 2, regulatory)
- KDM4A (lysine demethylase 4A)
- CNPPD1 (cyclin Pas1/PHO80 domain containing 1)
- ITGB4 (integrin subunit beta 4)
- ENSA (endosulfine alpha)
- MEAK7 (MTOR associated protein MEAK7)

Down-regulated or lower (198):
HLA-DMA, IARS2, DEGS1, EHMT1, BTN3A1, DNAJA2, APEH, CBX3, DUSP4, CCHCR1, SLC25A46, ATP6V1D, ERAP1, CD209, EBP, CD33, FAM32A, CNOT7, CRYZ, CTNND1, DAXX, ATP2B3, EXOSC4, CD244, ALDOC,
C2CD2, NVL, PRR15L, FUBP1, SYNE2, GLOD4, DSCC1, PLK1, CA1, FBLN2, GRIN1, BNIP3L, CENPM, TCERG1, RFX5, OXCT1, TMCO1, CEP83, GORASP2, EVX1, RAB3GAP1, GAPDH, CYP1A1, CACNG2, BLCAP,
TRIM13, ELK4, BLK, FRMPD1, ACTR5, FAM13A, TAF6, CCL18, ADD3, GPR22, BABAM2, DNAH17, GCNT1, NUSAP1, CGGBP1, CALY, CD3G, ZNF839, DNAJC4, TRAPPC6A, ASMT, IFNA2, POP4, CDC14A, UBE3C,
AFF1, ARHGAP35, ARL6IP4, CYB5B, FBXO11, BEND5, OPLAH, ASGR1, HEMK1, PUM2, HMG20B, ASB8, CCNH, ADCY2, CNOT3, POU2F1, ZSCAN12, ATP9A, SHB, GLRX, CHCHD7, BAHD1, FOXD2, WIPF2, GABRR2,
ZSCAN16, NOSIP, FERMT2, CSNK2A1, ADCY1, AMD1, AKAP13, CRB1, CEP57, COPB2, CNN3, ZYX, DSP, ASIC2, SMNDC1, ARHGAP25, GPR161, CCNT2, AKAP8, CROCC, CCL5, LINC01558, USP14, FGFR2, COBLL1,
KRT8P12, ADGRE3, HFE, COA1, SLC25A16, HLTF, DKK3, MYL9, UTP25, GPATCH8, CASP10, B3GALT1, PCMT1, JPT2, BMP5, ARHGEF12, STAT5B, CLSTN3, URI1, ZPBP, CDC123, ANKRD55, MNAT1, ASCL3, HADH,
PIGB, BMP4, CADM4, CHD3, RAB11B, CLTB, NPAS2, CCDC93, AAK1, GFI1B, ATP2A3, LSR, AASDHPPT, ADAM28, FBRS, PCM1, OXA1L, UBE2L6, ATP6V1C1, ZNF589, COL19A1, CLDN18, DMP1, CALM1, EPS8L3,
BMP7, LINC01565, HLA-DRA, ATP2C1, KNG1, DNTTIP2, ARAP2, BCR, ADGRB1, ARID4B, SKIC2, HLF, DIMT1, CASP3, FRZB, TOP2A, CSNK1G1, DBP, CLCA1, EFCAB14, ATP5MG, CAPZB, POLD4

Set: CPD001 MCF7 24H-trichostatin a-10.0
